SR 142948
Homo sapiens, Enrichr library Proteomics Drug Atlas 2023

Set type: proteins whose abundance changes after treatment with a compound
Resource: https://www.nature.com/articles/s41587-022-01539-0

Up-regulated or higher (145):
- RGS19 (regulator of G protein signaling 19)
- ECI1 (enoyl-CoA delta isomerase 1)
- HSPB1 (heat shock protein family B (small) member 1)
- B9D1 (B9 domain containing 1)
- HAUS7 (HAUS augmin like complex subunit 7)
- ACIN1 (apoptotic chromatin condensation inducer 1)
- KMT2B (lysine methyltransferase 2B)
- ERCC6L2 (ERCC excision repair 6 like 2)
- ZSCAN32 (zinc finger and SCAN domain containing 32)
- ZSWIM7 (zinc finger SWIM-type containing 7)
- PCBD1 (pterin-4 alpha-carbinolamine dehydratase 1)
- ZNF195 (zinc finger protein 195)
- AP3S1 (adaptor related protein complex 3 subunit sigma 1)
- TMEM184A (transmembrane protein 184A)
- NFU1 (NFU1 iron-sulfur cluster scaffold)
- FAM120C (family with sequence similarity 120 member C)
- COPS4 (COP9 signalosome subunit 4)
- COPS8 (COP9 signalosome subunit 8)
- ZNF711 (ZFX family zinc finger ZNF711)
- MED22 (mediator complex subunit 22)
- SPHK2 (sphingosine kinase 2)
- FBXW8 (F-box and WD repeat domain containing 8)
- PIP (prolactin induced protein)
- ABCC9 (ATP binding cassette subfamily C member 9)
- SYN2 (synapsin II)
- KDM6A (lysine demethylase 6A)
- MPST (mercaptopyruvate sulfurtransferase)
- COXFA4 (cytochrome c oxidase associated subunit FA4)
- FBXO46 (F-box protein 46)
- CDA (cytidine deaminase)
- ACY1 (aminoacylase 1)
- CASZ1 (castor zinc finger 1)
- MIS12 (MIS12 kinetochore complex component)
- GTF2IRD1 (GTF2I repeat domain containing 1)
- HTD2 (hydroxyacyl-thioester dehydratase type 2)
- CNTLN (centlein)
- SP100 (SP100 nuclear body protein)
- FBXO42 (F-box protein 42)
- ZNF160 (zinc finger protein 160)
- CELSR1 (cadherin EGF LAG seven-pass G-type receptor 1)
- GALNS (galactosamine (N-acetyl)-6-sulfatase)
- F2RL1 (F2R like trypsin receptor 1)
- ABHD11 (abhydrolase domain containing 11)
- ZNF3 (zinc finger protein 3)
- CLPP (caseinolytic mitochondrial matrix peptidase proteolytic subunit)
- TRAPPC3 (trafficking protein particle complex subunit 3)
- EIF3K (eukaryotic translation initiation factor 3 subunit K)
- HMBOX1 (homeobox containing 1)
- MCPH1 (microcephalin 1)
- ABCB4 (ATP binding cassette subfamily B member 4)
- TMEM41A (transmembrane protein 41A)
- GINS2 (GINS complex subunit 2)
- SF3B5 (splicing factor 3b subunit 5)
- AMPD1 (adenosine monophosphate deaminase 1)
- COL6A2 (collagen type VI alpha 2 chain)
- NKAPD1 (NKAP domain containing 1)
- BORCS5 (BLOC-1 related complex subunit 5)
- MID2 (midline 2)
- COPE (coat protein complex I subunit epsilon)
- SOCS2 (suppressor of cytokine signaling 2)
- RGPD8 (RANBP2 like and GRIP domain containing 8)
- DDT (D-dopachrome tautomerase)
- MLLT3 (MLLT3 super elongation complex subunit)
- COX19 (cytochrome c oxidase assembly factor COX19)
- RNF185 (ring finger protein 185)
- UNC5B (unc-5 netrin receptor B)
- TCP11L1 (t-complex 11 like 1)
- POLR2L (RNA polymerase II, I and III subunit L)
- ADM (adrenomedullin)
- SCLT1 (sodium channel and clathrin linker 1)
- POLR1D (RNA polymerase I and III subunit D)
- TMEM222 (transmembrane protein 222)
- SLC1A1 (solute carrier family 1 member 1)
- ADGRF1 (adhesion G protein-coupled receptor F1)
- RASAL1 (RAS protein activator like 1)
- RARA (retinoic acid receptor alpha)
- POLE4 (DNA polymerase epsilon 4, accessory subunit)
- SGSH (N-sulfoglucosamine sulfohydrolase)
- PALM (paralemmin)
- HIKESHI (heat shock protein nuclear import factor hikeshi)
- BSN (bassoon presynaptic cytomatrix protein)
- RASSF8 (Ras association domain family member 8)
- REV3L (REV3 like, DNA directed polymerase zeta catalytic subunit)
- STYX (serine/threonine/tyrosine interacting protein)
- LYSMD3 (LysM domain containing 3)
- CD82 (CD82 molecule)
- MTX2 (metaxin 2)
- CCNDBP1 (cyclin D1 binding protein 1)
- ZBED1 (zinc finger BED-type containing 1)
- TMX4 (thioredoxin related transmembrane protein 4)
- NDUFS8 (NADH:ubiquinone oxidoreductase core subunit S8)
- COPZ1 (coat protein complex I subunit zeta 1)
- TTLL4 (tubulin tyrosine ligase like 4)
- VMA21 (vacuolar ATPase assembly factor VMA21)
- WWC2 (WW and C2 domain containing 2)
- NFYA (nuclear transcription factor Y subunit alpha)
- CEP70 (centrosomal protein 70)
- HAUS4 (HAUS augmin like complex subunit 4)
- BMP8A (bone morphogenetic protein 8a)
- SMAP1 (small ArfGAP 1)
- DESI1 (desumoylating isopeptidase 1)
- CPEB2 (cytoplasmic polyadenylation element binding protein 2)
- SHFL (shiftless antiviral inhibitor of ribosomal frameshifting)
- LIG4 (DNA ligase 4)
- RAB36 (RAB36, member RAS oncogene family)
- NFKBIE (NFKB inhibitor epsilon)
- ISCA2 (iron-sulfur cluster assembly 2)
- ZBTB41 (zinc finger and BTB domain containing 41)
- HOXA10 (homeobox A10)
- SMIM12 (small integral membrane protein 12)
- PLD6 (phospholipase D family member 6)
- MRPL52 (mitochondrial ribosomal protein L52)
- ALG14 (ALG14 UDP-N-acetylglucosaminyltransferase subunit)
- BCL7B (BAF chromatin remodeling complex subunit BCL7B)
- SLC27A3 (solute carrier family 27 member 3)
- STARD3 (StAR related lipid transfer domain containing 3)
- RGN (regucalcin)
- AKT1S1 (AKT1 substrate 1)
- NDRG2 (NDRG family member 2)
- NAP1L1 (nucleosome assembly protein 1 like 1)
- HSH2D (hematopoietic SH2 domain containing)
- CBX7 (chromobox 7)
- FUNDC1 (FUN14 domain containing 1)
- ZNRF1 (zinc and ring finger 1)
- VPS28 (VPS28 subunit of ESCRT-I)
- TDRKH (tudor and KH domain containing)
- ATP6V0D1 (ATPase H+ transporting V0 subunit d1)
- USP27X (ubiquitin specific peptidase 27 X-linked)
- SIRT3 (sirtuin 3)
- RAB5IF (RAB5 interacting factor)
- UBE2G2 (ubiquitin conjugating enzyme E2 G2)
- LRFN4 (leucine rich repeat and fibronectin type III domain containing 4)
- MIF4GD (MIF4G domain containing)
- ABHD17A (abhydrolase domain containing 17A, depalmitoylase)
- ANKRD46 (ankyrin repeat domain 46)
- PGLS (6-phosphogluconolactonase)
- BRK1 (BRICK1 subunit of SCAR/WAVE actin nucleating complex)
- HERPUD1 (homocysteine inducible ER protein with ubiquitin like domain 1)
- PLPP2 (phospholipid phosphatase 2)
- BPTF (bromodomain PHD finger transcription factor)
- NUTF2 (nuclear transport factor 2)
- GAS2L1 (growth arrest specific 2 like 1)
- UBL3 (ubiquitin like 3)
- GPATCH4 (G-patch domain containing 4 (gene/pseudogene))
- UBE2D3 (ubiquitin conjugating enzyme E2 D3)

Down-regulated or lower (142):
- PPP1R11 (protein phosphatase 1 regulatory inhibitor subunit 11)
- SNX21 (sorting nexin family member 21)
- ABCC10 (ATP binding cassette subfamily C member 10)
- TFAP4 (transcription factor AP-4)
- GJB3 (gap junction protein beta 3)
- ZNF746 (zinc finger protein 746)
- BBS10 (Bardet-Biedl syndrome 10)
- ZNF444 (zinc finger protein 444)
- FGA (fibrinogen alpha chain)
- TSSC4 (tumor suppressing subtransferable candidate 4)
- ZNF92 (zinc finger protein 92)
- TIGD5 (tigger transposable element derived 5)
- RCN1 (reticulocalbin 1)
- OSBPL7 (oxysterol binding protein like 7)
- PITHD1 (PITH domain containing 1)
- C4BPA (complement component 4 binding protein alpha)
- C5 (complement C5)
- ATP9B (ATPase phospholipid transporting 9B)
- FAN1 (FANCD2 and FANCI associated nuclease 1)
- PRKCH (protein kinase C eta)
- TOX2 (TOX high mobility group box family member 2)
- UBXN1 (UBX domain protein 1)
- NCSTN (nicastrin)
- ZBTB45 (zinc finger and BTB domain containing 45)
- ISY1 (ISY1 spliceosome associated protein)
- FKBP14 (FKBP prolyl isomerase 14)
- PPARD (peroxisome proliferator activated receptor delta)
- COL17A1 (collagen type XVII alpha 1 chain)
- PDGFC (platelet derived growth factor C)
- BLOC1S5 (biogenesis of lysosomal organelles complex 1 subunit 5)
- ADAT2 (adenosine deaminase tRNA specific 2)
- RAB40C (RAB40C, member RAS oncogene family)
- RAB11FIP2 (RAB11 family interacting protein 2)
- MED19 (mediator complex subunit 19)
- TAF10 (TATA-box binding protein associated factor 10)
- GNAZ (G protein subunit alpha z)
- CASKIN1 (CASK interacting protein 1)
- FHIT (fragile histidine triad diadenosine triphosphatase)
- MAX (MYC associated transcriptional regulator X)
- ZNF689 (zinc finger protein 689)
- FSIP2 (fibrous sheath interacting protein 2)
- LAMA5 (laminin subunit alpha 5)
- TMEM94 (transmembrane protein 94)
- ONECUT3 (one cut homeobox 3)
- CHKB (choline kinase beta)
- ENO1 (enolase 1)
- MCOLN1 (mucolipin TRP cation channel 1)
- DNPEP (aspartyl aminopeptidase)
- DDX60L (DExD/H-box 60 like)
- CEP44 (centrosomal protein 44)
- RFX7 (regulatory factor X7)
- OAF (out at first homolog)
- SRSF9 (serine and arginine rich splicing factor 9)
- RABAC1 (Rab acceptor 1)
- SMPD1 (sphingomyelin phosphodiesterase 1)
- ZNF518A (zinc finger protein 518A)
- FOSL1 (FOS like 1, AP-1 transcription factor subunit)
- LAP3 (leucine aminopeptidase 3)
- LRP10 (LDL receptor related protein 10)
- ZBED2 (zinc finger BED-type containing 2)
- WIPI1 (WD repeat domain, phosphoinositide interacting 1)
- NHLRC3 (NHL repeat containing 3)
- CEP120 (centrosomal protein 120)
- GREB1 (growth regulating estrogen receptor binding 1)
- MT1X (metallothionein 1X)
- AKAP6 (A-kinase anchoring protein 6)
- RAMAC (RNA guanine-7 methyltransferase activating subunit)
- MT1E (metallothionein 1E)
- PDLIM3 (PDZ and LIM domain 3)
- FGG (fibrinogen gamma chain)
- UNC13D (unc-13 homolog D)
- RASSF5 (Ras association domain family member 5)
- KIAA0513 (KIAA0513)
- RNF126 (ring finger protein 126)
- BCL9L (BCL9 like)
- BAG4 (BAG cochaperone 4)
- PLK4 (polo like kinase 4)
- LYST (lysosomal trafficking regulator)
- CDX2 (caudal type homeobox 2)
- ZNF740 (zinc finger protein 740)
- RFXAP (regulatory factor X associated protein)
- NDOR1 (NADPH dependent diflavin oxidoreductase 1)
- EPDR1 (ependymin related 1)
- IGFBP6 (insulin like growth factor binding protein 6)
- IKBKG (inhibitor of nuclear factor kappa B kinase regulatory subunit gamma)
- NNT (nicotinamide nucleotide transhydrogenase)
- ATG4A (autophagy related 4A cysteine peptidase)
- SUPT3H (SPT3 homolog, SAGA and STAGA complex component)
- FASTK (Fas activated serine/threonine kinase)
- SERPING1 (serpin family G member 1)
- ARPP19 (cAMP regulated phosphoprotein 19)
- BNIP2 (BCL2 interacting protein 2)
- KLHL18 (kelch like family member 18)
- LRRC8B (leucine rich repeat containing 8 VRAC subunit B)
- SLC35F6 (solute carrier family 35 member F6)
- CD58 (CD58 molecule)
- SLF1 (SMC5/6 complex localization factor 1)
- S100A10 (S100 calcium binding protein A10)
- ZGRF1 (zinc finger GRF-type containing 1)
- MT1F (metallothionein 1F)
- TBCA (tubulin folding cofactor A)
- SOS2 (SOS Ras/Rho guanine nucleotide exchange factor 2)
- GPATCH2L (G-patch domain containing 2 like)
- SP140L (SP140 like nuclear body protein)
- FGB (fibrinogen beta chain)
- VDR (vitamin D receptor)
- IFFO2 (intermediate filament family orphan 2)
- AUNIP (aurora kinase A and ninein interacting protein)
- XBP1 (X-box binding protein 1)
- ZNF100 (zinc finger protein 100)
- KIAA1191 (KIAA1191)
- SOAT1 (sterol O-acyltransferase 1)
- CD55 (CD55 molecule (Cromer blood group))
- MT2A (metallothionein 2A)
- MSLN (mesothelin)
- ANKRD12 (ankyrin repeat domain 12)
- SOX4 (SRY-box transcription factor 4)
- PRDX4 (peroxiredoxin 4)
- DNAL4 (dynein axonemal light chain 4)
- CDK11A (cyclin dependent kinase 11A)
- PPM1L (protein phosphatase, Mg2+/Mn2+ dependent 1L)
- IFT70B (intraflagellar transport 70B)
- CCDC57 (coiled-coil domain containing 57)
- MCTP2 (multiple C2 and transmembrane domain containing 2)
- PPP2R5C (protein phosphatase 2 regulatory subunit B'gamma)
- DGCR2 (DiGeorge syndrome critical region gene 2)
- PLSCR3 (phospholipid scramblase 3)
- PTK6 (protein tyrosine kinase 6)
- HPX (hemopexin)
- NAGPA (N-acetylglucosamine-1-phosphodiester alpha-N-acetylglucosaminidase)
- PARP16 (poly(ADP-ribose) polymerase family member 16)
- THSD4 (thrombospondin type 1 domain containing 4)
- CYP24A1 (cytochrome P450 family 24 subfamily A member 1)
- PHLDB3 (pleckstrin homology like domain family B member 3)
- JPT2 (Jupiter microtubule associated homolog 2)
- EPN3 (epsin 3)
- KBTBD8 (kelch repeat and BTB domain containing 8)
- ZNF655 (zinc finger protein 655)
- NRP1 (neuropilin 1)
- NAIF1 (nuclear apoptosis inducing factor 1)
- ZNF33A (zinc finger protein 33A)
- OGFRL1 (opioid growth factor receptor like 1)
